Organism: Homo sapiens
Source: Enrichr library LINCS L1000 Chem Pert
Set type: genes differentially expressed after treatment with a drug or compound
Resource: https://clue.io/

Up-regulated or higher (58):
ARG1, C7, CAV2, CCND1, CCND2, CDCP1, CKS2, CLDN3, CLEC2B, CPB1, CPM, CXCL14, DKK1, DUSP5, DUSP6, ENPP1, ERAP2, ETV1, EVI2A, F2RL1, FAM3C, GLRX, HACD3, HAL, HMGA2,
IFI16, IGF2BP3, IL13RA2, IL1R2, IL6ST, KCTD12, KLF10, LY96, MAN1A1, MARCKS, MBP, MS4A4A, NAV3, NGRN, NPY1R, NR2F2, NT5E, PDP1, PHLDA1, PNMA8A, PNP, PTHLH, RBBP8, SESN1, SLPI,
STX1A, TACSTD2, TFPI2, TJP2, TMEM70, UGCG, VSIG4, WASHC4

Down-regulated or lower (47):
- FLNA (filamin A)
- SLC7A11 (solute carrier family 7 member 11)
- SELENBP1 (selenium binding protein 1)
- NUPR1 (nuclear protein 1, transcriptional regulator)
- CSRP2 (cysteine and glycine rich protein 2)
- IGKC (immunoglobulin kappa constant)
- GSTT1 (glutathione S-transferase theta 1)
- ARG2 (arginase 2)
- NOTCH3 (notch receptor 3)
- TSC22D3 (TSC22 domain family member 3)
- EPHX1 (epoxide hydrolase 1)
- NQO1 (NAD(P)H quinone dehydrogenase 1)
- CYB5A (cytochrome b5 type A)
- BEX3 (brain expressed X-linked 3)
- ATP1B1 (ATPase Na+/K+ transporting subunit beta 1)
- CST3 (cystatin C)
- DDIT4 (DNA damage inducible transcript 4)
- PIR (pirin)
- ITPKB (inositol-trisphosphate 3-kinase B)
- GOLGA8A (golgin A8 family member A)
- PPFIBP2 (PPFIB scaffold protein 2)
- TMPRSS2 (transmembrane serine protease 2)
- SLC1A4 (solute carrier family 1 member 4)
- MT1M (metallothionein 1M)
- ALDH3A1 (aldehyde dehydrogenase 3 family member A1)
- ROBO1 (roundabout guidance receptor 1)
- HEY1 (hes related family bHLH transcription factor with YRPW motif 1)
- TFF1 (trefoil factor 1)
- TPM2 (tropomyosin 2)
- RHOQ (ras homolog family member Q)
- TRIM16 (tripartite motif containing 16)
- ASNS (asparagine synthetase (glutamine-hydrolyzing))
- FADS1 (fatty acid desaturase 1)
- SQSTM1 (sequestosome 1)
- CEMIP (cell migration inducing hyaluronidase 1)
- COXFA4L2 (cytochrome c oxidase hypoxia associated subunit FA4L2)
- COL9A2 (collagen type IX alpha 2 chain)
- CBS (cystathionine beta-synthase)
- TNNC1 (troponin C1, slow skeletal and cardiac type)
- CNN1 (calponin 1)
- KRT18 (keratin 18)
- HMOX1 (heme oxygenase 1)
- BAMBI (BMP and activin membrane bound inhibitor)
- TMSB15A (thymosin beta 15A)
- TPM4 (tropomyosin 4)
- TPD52L1 (TPD52 like 1)
- FTH1 (ferritin heavy chain 1)

Set: LJP005 HS578T 24H-SB590885-0.12
